Organism: Homo sapiens
Source: Harmonizome dataset LINCS L1000 CMAP Signatures of Differentially Expressed Genes for Small Molecules
Set type: small molecule perturbation
Association: gene-small molecule associations by differential expression of gene following small molecule perturbation
Measurement: gene expression by L1000 assay

Increased expression (63):
1060P11.3, ABHD4, ACTA2, ADD3, APOBEC3B, ARID5B, AUTS2, BAMBI, CA12, CCNG1, CCNG2, CDH11, CDKN1B, CENPE, DKK1, DLC1, DLK1, DNAJC12, EDN1, ELOVL2, EMP2, ENPP2, FAS, GARRE1, GRB7,
GSTM3, HBP1, HLA-DQA1, IL6ST, IRS1, KAT6B, KDM3A, KIF20A, LPIN2, LXN, MARCKSL1, MBNL2, MLPH, NAV3, NEDD4L, NEDD9, OLFML3, PDCD4, PTX3, SCGB2A1, SCNN1A, SFRP1, SKAP2, SNHG32, SRPX,
TBC1D4, TFPI2, TGIF1, TNFAIP3, TOP2A, TPD52L1, TSC22D3, UGCG, VAMP1, VEGFA, WIF1, XIST, ZBTB38

Decreased expression (47):
- ACTC1 (actin alpha cardiac muscle 1)
- ADIRF (adipogenesis regulatory factor)
- ARHGDIA (Rho GDP dissociation inhibitor alpha)
- CASP10 (caspase 10)
- CD24 (CD24 molecule)
- CDC25A (cell division cycle 25A)
- CDH3 (cadherin 3)
- CFB (complement factor B)
- CKAP4 (cytoskeleton associated protein 4)
- COL11A1 (collagen type XI alpha 1 chain)
- COL1A1 (collagen type I alpha 1 chain)
- DDX3Y (DEAD-box helicase 3 Y-linked)
- DEGS1 (delta 4-desaturase, sphingolipid 1)
- DUOX2 (dual oxidase 2)
- EFNB2 (ephrin B2)
- EIF1AY (eukaryotic translation initiation factor 1A Y-linked)
- FABP5 (fatty acid binding protein 5)
- GAL (galanin and GMAP prepropeptide)
- GNAI1 (G protein subunit alpha i1)
- GPX1 (glutathione peroxidase 1)
- GREM1 (gremlin 1, DAN family BMP antagonist)
- IGHM (immunoglobulin heavy constant mu)
- IGKV1-5 (immunoglobulin kappa variable 1-5)
- IGKV4-1 (immunoglobulin kappa variable 4-1)
- IGL (immunoglobulin lambda locus)
- ISG15 (ISG15 ubiquitin like modifier)
- KDM5D (lysine demethylase 5D)
- KRT17 (keratin 17)
- PCOLCE2 (procollagen C-endopeptidase enhancer 2)
- PDE2A (phosphodiesterase 2A)
- PEA15 (proliferation and apoptosis adaptor protein 15)
- PODXL (podocalyxin like)
- PPRC1 (PPARG related coactivator 1)
- PRSS2 (serine protease 2)
- RARRES2 (retinoic acid receptor responder 2)
- RBM15B (RNA binding motif protein 15B)
- REG1A (regenerating family member 1 alpha)
- RPS4Y1 (ribosomal protein S4 Y-linked 1)
- S100A2 (S100 calcium binding protein A2)
- S100A9 (S100 calcium binding protein A9)
- SCD (stearoyl-CoA desaturase)
- SDC2 (syndecan 2)
- SFN (stratifin)
- SLC16A1 (solute carrier family 16 member 1)
- SLC2A5 (solute carrier family 2 member 5)
- SUB1 (SUB1 regulator of transcription)
- TCEAL9 (transcription elongation factor A like 9)

Gene set: BRD-K68174511_torin-2_SKBR3_3_h_0.04_um
